Ddx54 Dynamics Damage 4Su-Seq GSE89365 1
Homo sapiens, Enrichr library RNAseq Automatic GEO Signatures Human

Study: GSE89365
Set type: genes differentially expressed between conditions of a GEO RNA-seq study

Up-regulated or higher (250):
ATP11A, TOM1L2, ORAI3, GTF2IP4, OSGIN1, ERBB2, MCAM, PDCD4, NIPAL2, KATNIP, RALGAPA2, LRCH4, MOV10, VPS37B, PLIN3, WNT7B, RNF44, SEPTIN9, TMPRSS13, TGFBI, CASTOR3P, BAX, CALCOCO1, MORN4, TNFRSF1A,
RHBDD2, ZFYVE1, GATA4, ELOVL5, SPPL3, GRIK3, NCKAP5L, FARP1, SLC29A3, ZBTB4, PPT2, FAM222B, DTX2, BSCL2, SIDT2, IGF2R, SNX24, BEND7, TRAPPC14, C1QTNF6, SEPTIN5, OSCP1, MT-ND1, TBC1D13, TIAM1,
SPINT1, SULF1, PNPLA6, AF011889.5, MAPRE3, UXS1, EPN2, LOXL2, GGT6, C11orf52, NF2, CROT, CDH1, MAP2K3, ZER1, PRKD2, CDC34, FBXL16, VASN, PRCC, HCN2, THBS3, ENTPD6, MKNK2, HIF1AN,
KIAA0319L, PADI2, OSMR, MMP24OS, TMEM63A, SCAMP2, SEC14L2, SUMF1, SPNS1, RAB36, PRRT3, NCF2, PVR, CCDC92, DESI1, CDK16, PLPPR2, RFX5, GAB2, CUEDC1, CES2, C5orf63, TNIP1, BBS1, ERMP1,
LASP1, MT-CYB, HDHD2, GNA14, SERINC3, GALNT2, SEMA3B, DHRS3, RP11-295K3.1, TST, SEMA4B, ARFGAP3, ACOX2, LMCD1, ZP3, SLC43A2, INPP5A, CDC42EP1, NT5C2, TRIM62, ANKH, TTC39A, GPR137B, SULF2, SCUBE2,
ECE1, ARL8A, ADGRG1, MPI, POMT1, COL2A1, SIGLEC15, PEDS1, HECTD3, MXD4, PIK3R2, CTSD, IGFBP4, PLXNB2, VPS33A, CXCL16, GSN, EEIG1, SLC38A7, RP11-762I7.5, TPRG1L, FAXDC2, TINCR, PDZK1, ABCC3,
B4GALNT3, SCN1B, TPCN1, ABAT, BCL2L1, PREX1, WIPI1, WASHC2A, ARHGEF10L, IL4R, RET, SEC22B, PIP5K1C, PLCD3, PUDP, SLC37A3, CYB5D2, GPR153, TMPRSS3, RPL23AP42, SLC66A1, RBM19, FAM229A, LITAF, ATP6V0D1,
MT-ND6, DLGAP4, TMEM63B, BRD3OS, STX1A, PI4K2A, RSPH1, ATG4A, SLC35D2, EPHB4, LRP10, CPTP, PRSS22, EFR3B, DMTN, UBE2V1, TIMP2, CBFA2T3, SPATS2L, COPG1, CELSR2, PAFAH2, PAPSS2, DPCD, TMEM184B,
WBP2, REXO1, C16orf46, EVL, PTK2, PGLYRP2, PLIN5, DDB2, DYRK1B, FLNB, FCMR, CITED1, CCDC120, ADSS1, MINDY1, PSKH1, SYNGR3, ZNF362, FLVCR2, NKAIN1, ADGRB2, UBXN6, ELAPOR1, ADCY1, ABCC1,
TUT1, SLC24A3, SCARB1, BSDC1, NRBP1, DNMT3A, CYFIP2, RNF208, RNF10, MIER2, ANK1, SULT2B1, TBC1D25, SDC3, KIAA1191, MPRIP, CCNK, CCNJL, NINJ1, COL1A1, RABL3, SERPINA3, CAPN2, MSI1, STRADB

Down-regulated or lower (250):
AC025335.1, ADAMTS1, ADAMTS4, ANXA2R, ARL4C, ARL4D, ARL6IP6, ATG10, ATP6AP1L, BAMBI, BBS10, BCL11A, BEND3P1, BET1, BLM, BLOC1S4, BRIX1, C15orf61, C17orf58, C4orf46, CBX3P2, CCDC34, CCNA2, CDCA4, CDCA7,
CDK1, CDK5R1, CDKN1B, CDON, CEBPA, CEBPB, CEBPD, CEP76, CFAP70, CHAC2, CHMP1B, CHST14, CIART, CITED2, CLDN23, CLEC3A, CRISPLD1, CSKMT, CXCR4, CYP1A2, DCK, DCLRE1B, DDX28, DDX54, DDX60,
DIO2, DLL1, DUSP1, DUSP2, DUSP5, DUSP7, DUT, DYNLT2, E2F2, EEF1A1P19, EPOP, ESCO2, EXOSC6, EXOSC9, FAM107B, FAM161A, FAM171B, FAM76B, FBXO4, FBXO5, FJX1, FOXD1, FOXD2, FRAT2, FUT4,
FZD1, FZD7, FZD8, G2E3, GAS1, GDF9, GEMIN4, GEMIN8P4, GNRHR2, GPM6A, GPR19, GRIN2A, H1-0, H2AX, HASPIN, HILPDA, HMCN1, HPDL, HSPA2, ID1, ID2, ID3, IER2, IFIT1, IFIT2,
IFIT3, IL20, ILDR2, IMP3, INAVA, ING1, ING3, INHBB, IRF2BPL, IRX2, ITPRID2, KBTBD8, KCTD12, KCTD15, KIF15, KLF10, KLF11, KLHL31, KLK2, KTI12, LCMT2, LRRC8C, MAD2L1, MAGEH1, MARS2,
MB21D2, MED18, MID1IP1, MIS12, MIS18BP1, MMP16, MMS22L, MOB4, MSX2, MT1F, MT1X, MTCO1P12, MYC, MZT1, NCAPG2, NCBP2AS2, NHLRC3, NIP7, NOP16, NOP56, NRARP, NSMCE3, NTAN1, NUS1P1, NUS1P2,
NXPH1, NXT1, OAS2, OTUD1, PABPC4, PCDH17, PEG10, PET117, PEX12, PI4K2B, PIGW, PIM1, PINLYP, PKP1, PLK4, POLE3, POLR3G, POTEKP, PPP1R3C, PPP1R3E, PPP5D1P, PRORSD1P, RAD1, RAD51C, RASL11A,
RASL11B, RBMS3, RGS2, RHOB, RP1-152L7.5, RP11-358L22.2, RP11-85G20.1, RPL22L1, RPLP0P2, RPS6KA6, RPUSD2, RUNX2, SALL4, SAMD3, SAXO6, SDC2, SEPHS2, SFR1, SFT2D3, SHLD3, SIVA1, SIX2, SLBP, SLC25A28, SLC61A1,
SNAI1, SNAI2, SOCS3, SOWAHC, SOX18, SOX2, SP6, SPIN4, SPP2, SPRY1, SPRY2, SRSF2, SRSF7, SYNCRIP, TAF7, TBCC, TEX30, TGFB2, TGIF1, THAP11, TIMM8A, TIPIN, TMEM116, TMEM177, TMEM203,
TMEM229A, TP63, TPBG, TRAF3IP3, TRIB1, TRIB3, TRIM59, TSLIG3B, TSSK6, TUSC1, UBL4A, UQCC4, YRDC, ZBTB14, ZBTB2, ZBTB9, ZCCHC3, ZDHHC23, ZFP36L2, ZGRF1, ZIC3, ZIC5, ZNF367, ZNF726, ZSCAN12
